Organism: Homo sapiens
Source: Harmonizome dataset Carcinogenome Chemical Perturbation Carcinogenicity Signatures
Set type: small molecule perturbation
Association: gene-small molecule perturbation associations by differential expression of gene following small molecule perturbation
Measurement: gene expression by L1000 assay

Increased expression (27):
E2F2, NUDT9, CYCS, ABCC5, PPARG, LYN, BACE2, MLLT11, CARMIL1, PNKP, EPHB2, LCN2, CSK, ANO1, SRC, SMIM40, NOL3, IKBKE, ASIC1, FBXO17, ARMCX2, BAMBI, GPR162, NNAT, ZNF589,
CTR9, RBMS3

Decreased expression (20):
- DNAJA3 (DnaJ heat shock protein family (Hsp40) member A3)
- CD320 (CD320 molecule)
- CASP7 (caspase 7)
- ST6GALNAC2 (ST6 N-acetylgalactosaminide alpha-2,6-sialyltransferase 2)
- NT5DC2 (5'-nucleotidase domain containing 2)
- IARS2 (isoleucyl-tRNA synthetase 2, mitochondrial)
- FBXO7 (F-box protein 7)
- ZNF586 (zinc finger protein 586)
- HMGCS1 (3-hydroxy-3-methylglutaryl-CoA synthase 1)
- C2CD5 (C2 calcium dependent domain containing 5)
- PTPRK (protein tyrosine phosphatase receptor type K)
- SLC7A5 (solute carrier family 7 member 5)
- YME1L1 (YME1 like 1 ATPase)
- RNF167 (ring finger protein 167)
- S100A9 (S100 calcium binding protein A9)
- GNG10 (G protein subunit gamma 10)
- RAPGEF6 (Rap guanine nucleotide exchange factor 6)
- MGRN1 (mahogunin ring finger 1)
- RGPD2 (RANBP2 like and GRIP domain containing 2)
- MAP4K4 (mitogen-activated protein kinase kinase kinase kinase 4)

Gene list: CRCGN012_HEPG2_24H:J12
s,s'-1,4-dioxane-2,3-diyl o,o,o',o'-tetraethyl diphosphorodithioate 0.67 um perturbation at 24 h in HEPG2 (Carcinogenome)
